Gene list: 28d MLX
Species: Rattus norvegicus
Database: Enrichr library TG GATES 2020
Set type: genes differentially expressed in rat or human cells and tissues after a compound
Resource: https://toxico.nibiohn.go.jp/english/

Genes (57):
Acsm5 Adh7 Aimp1 Akap8l Arrdc3 Atxn7l1 Ca2 Ccdc167 Ccnd1 Ccnl2 Cyp3a23-3a1 Dbr1 Dhfr Dimt1 Enc1 Eri2 Exph5 Fundc2 Gas5 Ifit1 Isg15 Jak3 LOC100912041 LOC100912093 LOC102555400
Nat8 Nfkbiz Nqo1 Nrep Nusap1 Pabpn1 Parp4 Pgap1 Pnisr Pparg Ppp1r2 Prxl2b Pttg1 Rbm39 Rbm5 Rexo4 Rnd3 Rnf144a Rnf6 Rnpc3 Slc22a4 Sltm Sparcl1 Spink1 Srrm2
Tcn2 Tmem179 Traf6 Wfdc21 Zbtb20 Zfp420 Zscan5b
